Organism: Homo sapiens
Source: Enrichr library LINCS L1000 Chem Pert
Set type: genes differentially expressed after treatment with a drug or compound
Resource: https://clue.io/

Up-regulated or higher (60):
JUN SSTR3 MFSD1 SPN CBLL1 FAM53B SLC22A1 CCL25 CDC14B SRPK3 FOSL1 ABHD2 ARPC2 AURKA CHRNA9 PLXDC1 EDA ERC2 MAIP1 POP5 CENPS HTR3A SQLE C5 FXR1
CROCC ASRGL1 SLC38A6 PODXL C2CD5 ALOX5AP CDH3 DNAH9 BBS10 MNAT1 CEP76 ADRB3 SLC29A1 ADCY2 RFPL2 SNCA EDA2R SPPL2B TRIM13 SLC3A2 PLXNB1 AP1M2 PLS3 PDE4DIP GLRX5
SOX11 PLXNA1 SLC30A10 NOL3 AMDHD2 PLP1 RASGRF1 RGS5 RFX1 RPL18

Down-regulated or lower (13):
AKR1A1, ATN1, CCND3, CLIP1, DKFZP434A062, FGA, FXYD7, GM2A, GOLGA1, HUS1, MBNL1, NRG1, TAFAZZIN

Set: CPC006 A549 6H-pifithrin- a hydrobromide-69.83
